Gene list: EXD2
Species: Homo sapiens
Database: Harmonizome dataset CM4AI KOLF21J CRISPRi Gene Perturbation Atlas
Description: exonuclease 3'-5' domain containing 2.  (NCBI Entrez Gene Database, 55218)
Set type: gene perturbation
Association: gene-gene perturbation associations by differential expression of gene A following perturbation of gene B
Measurement: gene expression by RNA-seq

Increased expression (207):
ROBO4, PBOV1, AVPR2, PTGER2, ACVRL1, F2, LONRF3, SPINK13, TREML1, TUBB8, OLFM4, CCL5, KNG1, ENTHD1, TRIM15, PON1, PCDHB1, HYAL4, RASSF10, AZGP1, RNF133, UBE2NL, ASGR2, ISLR2, IRX5,
ZC3H11B, GPD1, BOD1L2, RAB7B, GPR179, ANGPTL3, GALP, WFDC11, WFDC13, PCDHGA11, KRTAP12-2, PRSS21, DHRS9, SOST, SPDEF, GRM6, RASGRF1, TAS2R46, USP26, MDFIC2, ST6GALNAC2, TMPRSS3, PROZ, RDH8, UGT2B4,
GDF9, TIMD4, FMR1NB, ZAR1, KY, PLG, TMEM225B, MAJIN, CATSPERZ, CRACDL, LORICRIN, HTD2, H1-6, STING1, OOSP1, UTS2, GLIPR1L2, SNX24, PCDHA2, OR2A25, KLF14, TMPRSS11D, SLFN11, COL20A1, TNFRSF13B,
CHRD, THPO, FCER2, GJD4, PRR18, APOBEC4, SLC45A2, TLR6, NHLRC1, DMBX1, CYP3A7, CARD16, ANXA8, SLC36A2, COL6A5, GRIN3B, PPP1R14C, IL1B, CCDC179, C2CD4A, FIBIN, PSKH2, CPA4, LRRC26, ADAM2,
ADAMDEC1, GLOD5, HSPA1L, EDN2, CNTF, TMEM132E, PROK1, CHRNA6, BTG4, EOMES, WNT2, CNR2, KCNA1, GPR149, ALDH3A1, SH2D1A, DND1, MORN5, ANKRD55, TG, CPA1, CRYBA1, CFAP61, SAMD7, SAMD9,
TFAP2A, PCDHGB5, FBXO39, TBC1D28, APOL6, SLC25A41, PRSS55, RERGL, CYP4Z1, PXT1, CMPK2, MC5R, AMER3, CALML6, C5AR2, FZD1, EXOSC9, RHAG, CMTM2, PRND, OR10G3, ERMN, GALNT15, CD8A, MAGEB17,
CHAT, TRPM5, TSPOAP1, RBM45, P2RY11, SOX7, PLAC8, UNK, LRRC43, ARHGAP45, ZNF155, TRIM33, MARK3, IGFBP4, ZC3H3, CHRM4, SERPINA5, KPNA4, SIX3, ZNF471, RPS8, MEPCE, MSMP, TONSL, DGLUCY,
THEMIS, CLCN5, CEL, ZBED8L, NOLC1, STEEP1, RPSA2, NCOA6, RFTN1, CYB5R2, SYNC, ANKRD50, OAZ3, PCDHB4, SLC10A1, ZNF329, N4BP1, CASK, SLC45A4, PISD, E2F4, NBPF12, IPO7, ACVR1B, ARHGAP27,
IST1, NOP53, ATP9B, ZBTB25, CARF, CXorf38, SPTBN5

Decreased expression (98):
- PNMA8C (PNMA family member 8C)
- EPSTI1 (epithelial stromal interaction 1)
- OTOG (otogelin)
- SAMD15 (sterile alpha motif domain containing 15)
- RPL18A (ribosomal protein L18a)
- SCN3B (sodium voltage-gated channel beta subunit 3)
- PLA2G10 (phospholipase A2 group X)
- CCDC169 (coiled-coil domain containing 169)
- IFI27 (interferon alpha inducible protein 27)
- LHX8 (LIM homeobox 8)
- COL8A1 (collagen type VIII alpha 1 chain)
- QSOX1 (quiescin sulfhydryl oxidase 1)
- WAS (WASP actin nucleation promoting factor)
- TMEM176A (transmembrane protein 176A)
- F5 (coagulation factor V)
- ARHGDIB (Rho GDP dissociation inhibitor beta)
- CACNA2D4 (calcium voltage-gated channel auxiliary subunit alpha2delta 4)
- TXLNB (taxilin beta)
- POMC (proopiomelanocortin)
- DNAH8 (dynein axonemal heavy chain 8)
- TSHZ1 (teashirt zinc finger homeobox 1)
- PRB3 (proline rich protein BstNI subfamily 3)
- SOWAHB (sosondowah ankyrin repeat domain family member B)
- ETV2 (ETS variant transcription factor 2)
- LOC105378220
- GPR22 (G protein-coupled receptor 22)
- IMPG2 (interphotoreceptor matrix proteoglycan 2)
- MAP3K19 (mitogen-activated protein kinase kinase kinase 19)
- OR56A3 (olfactory receptor family 56 subfamily A member 3)
- IGFBP7 (insulin like growth factor binding protein 7)
- KCNN4 (potassium calcium-activated channel subfamily N member 4)
- CABCOCO1 (ciliary associated calcium binding coiled-coil 1)
- CD27 (CD27 molecule)
- HLA-DMB (major histocompatibility complex, class II, DM beta)
- PHOX2A (paired like homeobox 2A)
- GOLGA6L7 (golgin A6 family like 7)
- H1-4 (H1.4 linker histone, cluster member)
- AFG3L2 (AFG3 like matrix AAA peptidase subunit 2)
- ARL11 (ARF like GTPase 11)
- METTL3 (methyltransferase 3, N6-adenosine-methyltransferase complex catalytic subunit)
- SLTM (SAFB like transcription modulator)
- LSG1 (large 60S subunit nuclear export GTPase 1)
- GOLGB1 (golgin B1)
- TNC (tenascin C)
- ABI3 (ABI family member 3)
- PRR19 (proline rich 19)
- HNRNPDL (heterogeneous nuclear ribonucleoprotein D like)
- MRPS24 (mitochondrial ribosomal protein S24)
- TAP1 (transporter 1, ATP binding cassette subfamily B member)
- EZH1 (enhancer of zeste 1 polycomb repressive complex 2 subunit)
- NLE1 (notchless homolog 1)
- SYN1 (synapsin I)
- GTPBP6 (GTP binding protein 6)
- NECTIN2 (nectin cell adhesion molecule 2)
- USP50 (ubiquitin specific peptidase 50)
- NME8 (NME/NM23 family member 8)
- ARHGAP8 (Rho GTPase activating protein 8)
- POU5F1B (POU class 5 homeobox 1B)
- TMEM230 (transmembrane protein 230)
- NADK (NAD kinase)
- FLI1 (Fli-1 proto-oncogene, ETS transcription factor)
- USP2 (ubiquitin specific peptidase 2)
- NTF4 (neurotrophin 4)
- MUC1 (mucin 1, cell surface associated)
- CHRNA10 (cholinergic receptor nicotinic alpha 10 subunit)
- PLS1 (plastin 1)
- FAM227B (family with sequence similarity 227 member B)
- BEGAIN (brain enriched guanylate kinase associated)
- C6orf62 (chromosome 6 open reading frame 62)
- HAUS6 (HAUS augmin like complex subunit 6)
- BEST1 (bestrophin 1)
- VPS16 (VPS16 core subunit of CORVET and HOPS complexes)
- ZSWIM4 (zinc finger SWIM-type containing 4)
- RABEP1 (rabaptin, RAB GTPase binding effector protein 1)
- TRAP1 (TNF receptor associated protein 1)
- ING3 (inhibitor of growth family member 3)
- CYBC1 (cytochrome b-245 chaperone 1)
- FAM89B (family with sequence similarity 89 member B)
- CA7 (carbonic anhydrase 7)
- POMP (proteasome maturation protein)
- PRMT1 (protein arginine methyltransferase 1)
- TAFA5 (TAFA chemokine like family member 5)
- PHB1 (prohibitin 1)
- RASL11B (RAS like family 11 member B)
- RPP25 (ribonuclease P/MRP subunit p25)
- POU5F1 (POU class 5 homeobox 1)
- FCHO2 (FCH and mu domain containing endocytic adaptor 2)
- ELOVL5 (ELOVL fatty acid elongase 5)
- WAC (WW domain containing adaptor with coiled-coil)
- PSD (pleckstrin and Sec7 domain containing)
- CDCA5 (cell division cycle associated 5)
- CFAP210 (cilia and flagella associated protein 210)
- CNKSR1 (connector enhancer of kinase suppressor of Ras 1)
- ALKBH2 (alkB homolog 2, alpha-ketoglutarate dependent dioxygenase)
- MED30 (mediator complex subunit 30)
- MAPK8IP2 (mitogen-activated protein kinase 8 interacting protein 2)
- OTX1 (orthodenticle homeobox 1)
- CTU2 (cytosolic thiouridylase subunit 2)
